CPC006 AGS 6H-ym-155-0.31
Homo sapiens, Enrichr library LINCS L1000 Chem Pert

Set type: genes differentially expressed after treatment with a drug or compound
Resource: https://clue.io/

Up-regulated or higher (190):
ADRA2B, NEU2, ADD3, LOX, DNMT3A, PATJ, ZNF329, ITGA2B, NOS2, HUNK, AKAP13, RASL10A, BCAR3, SLC19A4P, CFH, C11orf71, WSB1, IL13RA1, NR0B1, P2RY2, EDEM1, HAVCR1, DICER1, UBQLN2, ITGB6,
HSPA1L, NRXN2, CCR9, NFKBIB, KLF9, ATXN2L, POU4F2, REEP5, CDC14B, TGM2, TAPBPL, TANC2, CPD, ING1, ALG12, HNRNPA3, LY75, IGLL1, HSP90B1, ITGA6, ITSN2, MOG, KCTD14, DPF2, PRPF18,
IGHM, CEP68, ITGB1BP1, IL21R, OAT, NOX4, KDM4A, FKBP1A, FBXO9, KCNMA1, REEP4, ASPN, PIN1P1, STUM, KIAA0894, AURKA, KCTD7, FAM234B, AMDHD2, DTX2, CLU, PDLIM4, NPEPL1, IDH3B, ADCY9,
PLCE1, ADH5, SOS2, PPFIBP2, SERPINA6, NABP1, AKR1B1, PRKCI, NRP1, JUN, DTNA, ICAM2, INTS9, UBE2C, MARS1, RBCK1, PLIN3, COPS7B, INF2, COPS8, ITGA5, PRCP, LMO4, TALDO1, APMAP,
UBR7, ATP2A3, CEP97, LDB3, MPIG6B, TCP10L3, GYG2, JPT2, SRCAP, CEP76, KCNK5, ENPP1, KNG1, CA4, BTD, GCLC, HIP1R, NEMP1, ACSBG1, GABPB1, ITGB5, RPS6KB1, HTR5A, IGKC, L1CAM,
IL16, CLN8, HDAC6, CARMIL1, HNF4G, ARHGEF3, CPOX, PKP3, HNRNPAB, ADGRG1, ULK2, PAX4, CCDC59, ETV2, TAF9B, PSMD10, LSM14A, CAB39, CDC20, SIRT3, CAPZA2, PTMA, MIA2, ENSA, MSX1,
CLCNKB, PMS2P5, ITGBL1, AASS, MPP3, CCHCR1, ACAA2, AQP1, BRD3OS, APEH, IL22RA1, ASB4, ATP6V0E1, ARID4B, ASAP2, WASHC3, TJAP1, NR0B2, TRAPPC6A, PNLIPRP2, DNAI2, IFNGR1, ADRA1A, ZFAND5, SORBS3,
TM4SF1, PRPF4, CHD8, TBC1D1, NPTN, PKLR, SYNGR3, NPRL3, SH3BP5, ITPR1, COCH, IGHMBP2, ADCYAP1, PGAM1, PPIA

Down-regulated or lower (81):
TNFRSF4 CROCCP2 FAM120A ACO2 BHMT2 CENPM GOLPH3L CADM3 DDX17 AKR1C1 FASTKD2 BCAT2 CDK6 UFM1 KNOP1 DAG1 BCAT1 CASP3 GARRE1 C9 GATA2 PTBP2 GPRC5B STAT5B DIAPH1
MYDGF COMMD4 BMP2K DNAJC4 GGA1 GRAMD1C CEP83 ATF7IP TMCO1 DIAPH2 DPY19L2P2 COL1A1 EGR4 CASP10 GPATCH8 NMT1 GFI1B DEPDC5 AOAH FERMT1 ADGRB3 FGA ATG2B PCM1 PHKG2
PIK3R4 CREM FBXO38 RXYLT1 DHRS2 RPN1 NPRL2 CCNB1 BRD4 NTRK2 CALD1 ADCY2 ABCC3 ATP4A SLC25A16 KDSR GHITM HROB CYTL1 GABRA4 DOK4 ABCD1 ETV6 EGFR FGFR2
SQOR NPEPL1 GAPDH CHD9 CRYZL1 BNIP3L
